Organism: Homo sapiens
Source: Enrichr library LINCS L1000 Chem Pert
Set type: genes differentially expressed after treatment with a drug or compound
Resource: https://clue.io/

Up-regulated or higher (10):
AKT1, APRT, BNC2, CASP6, CCL5, CDC14B, CDKN2D, DSG2, EHMT1, GAPDH

Down-regulated or lower (11):
ABHD5, APEH, BEX4, CACNA1I, DLEC1, DTX2, EPOR, OXA1L, TCF3, ZNF821, ZNF83

Set: CPC005 VCAP 24H-reserpine-10.0
